Organism: Homo sapiens
Source: Enrichr library LINCS L1000 Chem Pert
Set type: genes differentially expressed after treatment with a drug or compound
Resource: https://clue.io/

Up-regulated or higher (93):
RASA1 H1-0 PVRIG PCK2 SVIL GADD45A MVP N4BP2L2 AGTPBP1 NNMT MAP1LC3B WIPI1 FDFT1 SEL1L3 CDKN1A IL32 SLC1A1 BNIP3L AOC1 CXCL9 H2BC21 CXCL5 ST3GAL5 ABCC3 CCNG2
TSC22D3 TXNIP MT1F LPIN1 CSTA TNFRSF10B GDF15 SPATA20 ST6GALNAC2 SNHG32 DDB2 SLC38A1 VAT1 SOCS2 ID1 MXI1 TNNT1 TNNC1 ASNS FADS1 SLC67A1 VDAC1 CD55 PLSCR3 MKRN1
ZNF217 ADGRE5 PHGDH AKR1C3 PCMTD2 PFKFB3 CDKN1C NPTX2 ZMYM2 PTP4A1 PYGL SLC25A37 CHI3L1 CD24 DDIT4 YBX3 POLR1D WARS1 HMOX1 PODXL MT1G AKAP8L F13A1 RBCK1 LY75
SCD YTHDF1 HGF SELENBP1 TPM2 HTATIP2 S100A14 SLC38A2 NEAT1 WDR45 ALDOC PRSS8 SQSTM1 KRT19 CD9 RBKS FDXR OBSL1

Down-regulated or lower (59):
ABCF3 ATF5 AUTS2 BIRC5 BPHL BTG3 CCDC86 CD34 CDK1 CTPS1 DPH2 DPP4 DTL ENPP2 FABP5 FEN1 FOXD1 FOXM1 GINS2 GTSE1 H2AX H4C3 HPGD IGHM KIF14
MAPKAPK5 MATN2 MCM10 MCM3 MGP MKI67 MRTO4 MYBL2 NAV3 NCAPD3 NCAPH NOP56 NR1H2 OPN3 PDLIM1 PRKACB PTGER3 PTGER4 PTPRN2 PXMP2 RFC5 RGS4 RRM2 SPARCL1 STMN1
TOMM34 TOX3 TRIP13 TUBB2A TUBB4B TYMS USP1 VGLL4 ZWINT

Set: LJP009 MCF7 24H-MGCD-265-10
